Organism: Homo sapiens
Source: Enrichr library L1000 Kinase and GPCR Perturbations
Set type: genes differentially expressed after knockdown, knockout, mutation or overexpression of the named gene
Resource: https://clue.io/

Up-regulated or higher (300):
AARS1, ACHE, ACOT11, ACSM1, ACTA2, ADAM28, ADAM3A, ADARB1, ADCY6, ADGRB1, AFAP1, AKAP13, AKAP17A, ANKLE2, APBA3, APOBEC3F, APOL1, APOL2, BAP1, BLCAP, BMP8B, BTNL8, C22orf31, CACNA1G, CACNG5,
CADM3, CADPS, CALD1, CAT, CDK13, CDK5R1, CELA2A, CEND1, CEP104, CFAP410, CHD9, CLN8, CMKLR2, CNOT4, CNTNAP2, COL1A1, CPLANE2, CRYBG2, CTIF, CTNS, CYP2C18, CYP3A5, CYP7A1, DAB1, DAB2,
DCAF7, DCHS2, DCX, DDB2, DIO3, DLC1, DNAJC16, DNAJC28, DOCK9, DOK4, DR1, DRD2, DTX2, DUX4L8, DVL3, E2F2, EEA1, EIF4G2, ELAC1, ELAC2, ELMO2, ELP6, ERC2-IT1, ESR2, ESRRA,
ETV3, EXOSC10, EXTL1, FARP2, FASTKD4, FBXO38, FDXR, FEM1B, FLII, FLJ13224, FRMD4B, GARS1, GART, GATA4, GEMIN7, GOSR2, GP6, GPR157, GPR32, GREB1, GRIK5, GRM8, HABP4, HECTD3, HES2,
HIC2, HLA-DRB6, HNF4A, HOXA6, HOXB9, HPX, HSPA4, IBA57, IFNA6, INPPL1, INSRR, IP6K1, IP6K2, IQCK, IRGQ, ITFG2, ITGB1, ITPKC, ITSN1, KANK1, KCND3, KIAA0408, KIDINS220, KIF25, KLHL29,
KSR1, LCMT2, LHCGR, LIM2, LIMK2, LOC100130741, LOC100131532, LOC100134713, LOC100294145, LOC284244, LOC440792, LOC57399, LSM14A, LUZP1, LY6G6E, LZTR1, MAB21L4, MACO1, MADCAM1, MADD, MAFK, MAGEB3, MARK2, MARK3, MAU2,
MCC, MDM2, MEGF8, MGAT3, MIEF1, MLXIP, MRC2, MRTFA, MTF1, MUL1, MYCT1, MYL7, NAA60, NCOA2, NECTIN1, NECTIN2, NEU2, NEURL1, NFRKB, NHLH2, NIPAL3, NOP16, NPPB, OPRM1, OR10H1,
OSBPL1A, P2RX3, PAPPA2, PBOV1, PCCA, PCDHA2, PCNX1, PDGFB, PEX7, PHF20L1, PHLDA3, PI15, PIK3R3, PKD2L2, PLEKHA8P1, PLXNA1, PLXNB2, PML, POLDIP2, POLDIP3, PPP2CB, PROX1, PRSS22, PSG9, PTCD1,
PTPN21, PVR, RAB3GAP2, RAB6A, RAC2, RAPSN, RBM12B, RBMS2, REPS1, RGR, RNF32, RNF6, ROCK1, RPS28, RREB1, RSU1, RUSC2, SAFB, SAMD4A, SBSPON, SCIN, SCN10A, SEMA3D, SEMA3F, SEMA4G,
SGSM3, SIRT4, SLC12A4, SLC15A1, SLC18A3, SLC44A1, SMARCAL1, SMG6, SMURF1, SOCS1, SOS2, SOX4, SPHK2, SPIDR, SRF, SRPX2, SRSF4, STK38, STMN3, STX11, SUGP2, SYNJ2, TAL1, TAOK3, TARS1,
TAS2R7, TAS2R8, TBC1D2B, TBR1, TCAF1, TCP10L, TEX13B, TEX41, TFR2, THRA, TLE1, TLR4, TMC7, TMEM238L, TMPRSS11E, TNP2, TP53AIP1, TRAF2, TRAK1, TRIM15, TSR1, TTLL1, TTLL5, TTR, TUBGCP4,
UBE3A, UGT2B15, ULBP1, URGCP, USP22, USP47, VAV1, VPS13B, WDFY3, WDR91, WHRN, WNT7A, WRNIP1, ZBTB43, ZBTB48, ZBTB7A, ZC3H7B, ZFTRAF1, ZNF337, ZNF460, ZNF484, ZNF696, ZNF79, ZP2, ZZEF1

Down-regulated or lower (300):
CREBL2, CCIN, RPL12, SRSF7, SPC25, SCAND2P, COPE, LOC100507619, CENPN, WNT10B, DKFZP434A062, TOP2A, POP4, TRAV8-3, LOC100131825, ABCG4, TNFRSF1A, RPL19, SLC68A1, SNRPA, COX5B, ALOXE3, IL25, ADGRE3, GOLGA6A,
HJURP, MRPL20, PSMA4, NIF3L1, SLC25A1, GRIN1, FSTL4, ANGEL2, RPL9, H4C2, RPS12, FIRRM, FGF3, DPYSL2, CDC25C, NOS1, PPP1R2C, MCRS1, HROB, HCG4B, MSN, AGA, DHFR, FBXL8, CFAP74,
RPL34, OGFOD3, PARPBP, H1-3, RPS27, EPOR, RPS13, STOML2, HPCAL4, IKZF4, NCAPG, MC3R, NDUFB7, VPS53, POT1, NOL10, KRTAP5-9, ZWINT, RABIF, RPS14, IMPG2, PPIA, NSMCE4A, NUP37, OPRL1,
SRPK1, TPSD1, LPAL2, TONSL, MKI67, NEIL3, RPS15, PRIM1, KRT81, PPIB, BUB1, RAB28, COLEC10, STAB2, PCIF1, NUP160, LIME1, NECAB2, PLA2G6, ARSD, RPS27A, MTNR1B, RPS18, EEF1A1, RPLP0,
RPL29, UCHL5, RPL23A, RPS3A, MAPKAPK5-AS1, ANGPT4, RPL17, CDC25B, KRT9, KDM5D, USP39, SHBG, HEMK1, QTGAL, RIF1, CA5A, IGKV1D-8, CCDC85B, PSPN, NRF1, KIF20B, SLC7A2, FANCI, KIAA1654, HRH3,
KIF18A, FOXN1, CIB2, NCKIPSD, HTR6, FANCA, SEMA7A, PAICS, ZSWIM1, NEK2, SPCS3, GIPR, FCN2, GNAS, CAMK2A, PCDHGA9, CD63, H2AC17, CRTC1, SRSF3, RMND5B, ZDHHC4, DLGAP2, RPL13A, DHRS7,
COL19A1, CSTF1, RAD51AP1, SEMA4F, RPL27, TRMO, FLT3LG, PSMC3IP, RAD51, IL23A, ZWILCH, H2AX, RPL30, KNTC1, CDC6, RPS7, MCMBP, U2AF2, SSX2IP, GAPDH, GABRB2, PLK4, NELFE, LIPA, C1orf35,
DDN, ERCC6L, RPL37, NTSR1, PRELID3A, SIRT5, KPLCE, PTGES3, RPS10, TMEM214, KCNQ3, EEF1G, TXNDC9, CCL16, PDCD1, PPP2R5A, DOC2A, PHF2, SARDH, GPR19, KCNA3, KLHDC2, CENPU, PLIN2, TMPO,
INTS15, DCAF8, TBC1D29P, SRCAP, BIRC5, RPS20, NDUFA2, F2RL3, ABCB8, THOC5, ARL5A, PCDHGB5, ETV2, TUBA1C, RPS16, CACYBP, RPS4Y1, RPL41, CCDC33, CST8, PFN1, SLC49A3, SLC19A4P, AP3S2, CACNA1I,
SEC14L4, GPR31, CLEC4M, TPT1, MICU1, MAPK13, PRR14L, TTC12, KIF15, ITFG1, LPGAT1, EGOT, CNKSR2, CENPO, RPS6, PCGF1, CEP135, C1orf159, HTR1D, COQ7, ZNF215, KCNA2, PCNA, RPS24, FGF6,
RPLP1, OR7C1, DNAJC9, ADIPOR1, KCNJ4, RPL32, MELK, CEACAM3, CHRNA4, DTL, AAAS, NPHP4, TNK2, SMCHD1, DCAF15, PDX1, RPS4X, ERI2, MRPS16, BRCA1, FAM153A, RPL13, IGH, KCNJ9, INCENP,
KPNA2, OGA, XCR1, UBA52, BTBD7, RPS29, DDIT4, EXO1, ALOX12B, POU3F4, DTNB, RPL21, FOXM1, RPL24, FAM120C, ADRB1, RPL18, ATAD5, SIVA1, CCDC134, RPL7A, ELOVL6, NACA, KRT36, FBXO5

Gene set: BRAF knockdown 96h A549
